Silenced gene: HSDL2
Species: Homo sapiens
Database: CM4AI KOLF21J CRISPRi Gene Perturbation Atlas, Harmonizome

Up-regulated genes (239):
ABCB11 ABCG8 ACAP1 ADAMTS1 ADAP1 ADGRD1 ADRB2 AGT AKNAD1 ALDH1A1 ALDH3B1 ALLC ALPK1 APOL1 APOL4 ARAP2 ARHGAP20 ARL6IP6 ASB17 AVPR1B AZI2 BDKRB2 BKGD BMP2 BSND
C17orf113 C1orf232 C6orf132 CAPN15 CAPN3 CARNS1 CASP5 CBX8 CCDC74A CCDC92 CD163 CD52 CEP295NL CFAP107 CFAP92 CHL1 CHRNA10 CIMIP4 CLCF1 CLCNKB CLEC1A CLEC2A CLIC5 CMTM5 COA5
CRYAB CTSE CUL1 CYP26B1 CYP27C1 CYP3A7 DDX21 DENND5B DES DNAAF19 DNAJC22 DOK7 DRC1 ENTPD3 EOMES F2 FAM111A FAM236D FAM25G FLACC1 FNBP1L FOXA2 FXYD3 FYB1 GAD1
GBP1 GCM1 GCNT3 GIMAP8 GJA5 GNGT1 GP2 GPR75 GPR82 GPRC5A H2BC12L H3-3A H3-7 HEATR4 HIC1 HMCES HOGA1 HPR HPX HSD11B1 HSPA1L IFITM10 IL2RG IL31RA IL40
IL6 IRX5 ITGBL1 ITLN2 ITPRID1 JADE1 KCNA5 KCNA7 KCNE2 KCNK7 KCNMB1 KIAA1755 KIF12 KLHL18 LCT LEKR1 LIPH LMAN1 LOC124902436 LPO MAB21L1 MAGEA4 MAGIX MAJIN MEF2B
MEI1 MEOX2 MIIP MINDY4B MPV17L MT1M MTCL1 MTMR11 MYO1A NAA11 NAT16 NAT2 NCALD NHLRC4 NLRC3 NTRK2 OPRL1 OR10A2 OR2I1 PAX5 PCDHA6 PDAP1 PFDN4 PIGZ PLAA
PLPP2 PRDM6 PRG4 PTMA PXDC1 RAB27B RASSF10 RBM24 RBP3 RGPD3 RPA4 RTL8C S100P S100Z SCG2 SCIN SCN3A SCRT2 SERPINB8 SHD SHOX2 SLC13A5 SLC16A6 SLC17A8 SLC18A2
SLC22A14 SLC25A41 SLC26A9 SLC35G5 SLC39A1 SLC7A4 SLITRK1 SLX1A SMG9 SMIM22 SMPD1 SMTNL1 SNX22 SNX31 SOD3 SOS2 SP100 SPATA31C2 SPEM1 SPOCK2 SUZ12 SYCP3 TAFA3 TBC1D3B TBC1D3L
TBX10 TBX20 TBX6 TEX12 THEMIS TIE1 TLE6 TLK2 TMEM161B TMEM196 TMEM225B TMEM255A TMEM45B TMIGD3 TMPPE TMPRSS11A TMPRSS4 TNFRSF19 TNFRSF1B TNFRSF9 TUT1 UBA7 UBAP1 UBQLNL UBTD2
UCHL5 UPK3A VAC14 VAX2 VXN WBP11 ZBED3 ZC3HC1 ZMYM2 ZMYND10 ZMYND12 ZNF503 ZNF540 ZNF775
